# Devazepide

Organism: Homo sapiens
Source: Enrichr library LINCS L1000 Chem Pert Consensus Sigs
Set type: genes differentially expressed after treatment with a drug or compound
Resource: https://maayanlab.cloud/sigcom-lincs/#/Download

Up-regulated or higher (249):
AKR1B10, DIO2, CUX1, BMP5, KLC2, KRT17, MT3, SLC7A11, DDX21, SH2B3, HSPA4L, CEBPB, SRC, NFIC, MIA, GRIA2, ABHD4, DDIT4, MYO1E, CXCL8, FOXD1, COL4A5, MSRB1, PLOD2, FOSL1,
SCPEP1, SERPINB5, ACTB, EEF2, HSD17B12, CITED1, PRNP, SPHK1, MAN2B1, NES, AKR1C2, TGFA, TSPYL5, SQSTM1, CD37, PLEKHO2, DNAJB9, CHI3L2, CORO1C, PARVB, JUNB, PKP1, HLA-B, GDF15, CHGA,
HSPA6, GAL, TAGLN2, RUNX3, FADS1, RPS4Y1, IFRD1, DNAJA1, PMEPA1, NOLC1, TNFRSF12A, SOX9, PACSIN3, CNOT4, ATP1B2, EDN3, HSPH1, PUM3, CPEB1, HSPA5, PSME4, MMP12, MSX1, HS3ST2, SRGN,
ZFAND5, GLRX, G6PD, MAPK6, DKK1, GLRX2, IL32, TREM2, STX1A, PMP22, WTAP, CCDC86, CREB3L2, DDIT3, SLA, RAPGEF2, IL6R, HSPA1A, SERPINF1, PLTP, ZNF331, HRH1, PHLDA3, KPNB1, CRK,
BRD4, ABCF3, FABP5, LRP8, SERPINB2, PITRM1, KLHL21, SSPN, IGSF1, PPP1R15A, NXF1, CHST2, ACLY, MAFF, LHFPL2, TIMP4, FHL2, KRT6A, NRCAM, KRT16, CHORDC1, ZC3HAV1, KCTD5, BMP2, STX12,
AKAP12, FTH1, GSDME, LITAF, STK17A, CHI3L1, ACOT9, AGPAT5, CSTA, TMEM255A, CTSZ, DNAJB1, ALDH1A1, EIF2AK3, HSPA8, FCER2, CD300A, HOXA11, AKR1C1, PTN, ADM, NFIL3, HSPA2, HMOX1, TNC,
UBB, HERPUD1, ADORA3, FOXF2, DNM1L, PTPRE, PPARD, SALL1, SLC47A1, CSRP1, CALML5, PIAS1, ISG20, GABRP, NQO1, F3, JAG1, HPCAL1, MCL1, MAST4, HMGCS1, PFKP, ITGB2, AGO2, IGFBP6,
SAT1, TOB2, NDRG1, EXOSC4, PIR, ZFP36L2, MYC, ARC, NMB, SFN, TGFBI, APOC1, LYPD3, PAMR1, COL21A1, PDGFA, PGF, FADS2, HEY1, APOC2, FTL, IER5, MED17, CDKN1A, SPAG9,
MYBPC1, CTH, LTF, CLTB, PGC, HSP90AB1, PDLIM4, OSER1, TXNRD1, MMP7, AFF1, ENO2, GCLM, KRT81, RPL26, FASTKD5, TAGLN3, ELL2, IFI30, TP63, TENT5A, SCRG1, TIMP1, GSTP1, ATP1A2,
JMJD6, MT1E, MS4A6A, KIF1A, CHST11, ARMCX3, RPL36, ANXA1, ABCA1, UBE3C, MAFG, RAB3B, NEFH, IER3, DCP1A, FAIM2, LAMB3, FNDC3B, STOM, HAPLN1, SLC1A3, AIM2, TNFAIP3, TXN

Down-regulated or lower (244):
NEK2 GALNT12 PXMP2 ZFPM2 CCN1 ACAA2 SERPINA5 TJP3 KIF11 MAGED2 DACH1 CILP OARD1 PNMA2 NREP SH3BGRL HDDC2 SCNN1A ANXA9 FABP4 FGFR3 TOP2A ACADM RASGRP1 RHOBTB3
GUK1 GRAMD1C MYBL1 BLNK PDE10A PCK1 SPON1 OAS1 ADH1B BASP1 CRYBG1 AP1G2 PCCA LEPR DPYSL3 ENPP4 BUB1 SRD5A1 APOLD1 LMNB1 ADIRF TTC39A DIP2C COL10A1 PLAAT3
CLGN LXN PFKL RNF130 GAS1 NETO2 GTF3A CKAP2 IGFBP4 CD72 TMT1A PSCA CCNB2 LRRC15 IGFBP5 FAP NNMT SDC1 FBN1 HAT1 PDZK1 IGF2BP3 RPA3 DCPH1 ATP6V1D
FABP1 SCUBE2 PAN2 CRIP2 TMEM106C PCSK6 ZDHHC11 LAMP5 DCK TNS3 ALDOB PBX1 ERAP2 SLC38A1 IFITM1 BUB3 PBLD CEACAM6 DHFR HSD11B2 BICC1 PRSS16 SGCE ASPN GPSM2
COL11A1 COMP BABAM2 PDGFRL PIP GRB14 AUTS2 KRAS PTGER3 CDC7 CLDN3 PPOX PDSS2 IFIT1 CNDP2 TPD52 BANK1 MN1 EPB41L4B FBP1 ELF3 CRISP3 VNN1 DUSP22 NEBL
ALB LRRC17 NID2 TSPAN12 PODXL DNAJC12 MYB IKZF1 TSPAN4 LGALS4 CCNF EFHD1 PCK2 ZBTB18 HMGN3 TMPRSS3 NDC80 TNNT1 PDGFRA KIF15 MBNL1 TFF1 PIK3C2B CDKN1B TSPAN8
GSTA1 AZGP1 MARCKS DHCR24 BIRC5 TSPAN13 CYP4B1 MLPH BEX1 COL6A3 RPIA CXCL12 PROM1 POSTN AGTR1 C7 CDC20 CDK19 CD36 HPGD SLC27A2 SPARC DLGAP5 SEPHS1 THY1
ARHGAP29 GPM6A RFC2 NPY1R NGRN HOXB7 AEBP1 PTTG1 GATA6 CFH HOXC6 NUAK1 CP PLAAT4 COL5A2 IFI6 MGAM EGFL6 PLK1 UBE2C HMMR ACKR1 CRP SLC3A1 TACSTD2
FUBP1 NR2F6 CDKN2C KIF2C KIF4A PCP4 ADD3 TCF4 KIF20A WWC1 TPBG WT1 BACH2 MAP4K4 AGR2 TMSB15A MPHOSPH9 S100A12 XYLT1 CARHSP1 THBS2 MRPS16 PTGER2 PTGIS RARRES2
PARP16 DAXX S100A8 CCN2 UPF3A AQP1 ALCAM CTSO ADGRF5 DPYSL2 ESR1 AREG NR2F1 CLIC5 ALDH5A1 CRIP1 PPP2R5C VTCN1 PLPP2
